Gene list: Bimatoprost_SNU-1
Species: Homo sapiens
Database: Harmonizome dataset Tahoe Therapeutics Tahoe 100M Perturbation Atlas
Description: Bimatoprost perturbation in SNU-1 cell line (Tahoe Therapeutics)
Set type: drug perturbation
Association: gene-drug perturbation associations by differential expression of gene following drug perturbation
Measurement: gene expression by RNA-seq

Increased expression (100):
- TMSB4X (thymosin beta 4 X-linked)
- PDE4D (phosphodiesterase 4D)
- EZR (ezrin)
- ADAM10 (ADAM metallopeptidase domain 10)
- EEF1A1 (eukaryotic translation elongation factor 1 alpha 1)
- ENO1 (enolase 1)
- PTMA (prothymosin alpha)
- MINDY2 (MINDY lysine 48 deubiquitinase 2)
- HSP90AB1 (heat shock protein 90 alpha family class B member 1)
- PGK1 (phosphoglycerate kinase 1)
- ZNF608 (zinc finger protein 608)
- CITED2 (Cbp/p300 interacting transactivator with ED-rich tail 2)
- LOC112694756 (uncharaterized LOC112694756)
- SCD (stearoyl-CoA desaturase)
- SQSTM1 (sequestosome 1)
- DSCAM (DS cell adhesion molecule)
- RPS12 (ribosomal protein S12)
- LDHA (lactate dehydrogenase A)
- PPP3CA (protein phosphatase 3 catalytic subunit alpha)
- HSP90AA1 (heat shock protein 90 alpha family class A member 1)
- ANXA1 (annexin A1)
- MACF1 (microtubule actin crosslinking factor 1)
- HNRNPA1 (heterogeneous nuclear ribonucleoprotein A1)
- GOLGA4 (golgin A4)
- SPAG9 (sperm associated antigen 9)
- PPP1R15A (protein phosphatase 1 regulatory subunit 15A)
- EIF4G2 (eukaryotic translation initiation factor 4 gamma 2)
- IQGAP1 (IQ motif containing GTPase activating protein 1)
- VCL (vinculin)
- CANX (calnexin)
- ERO1A (endoplasmic reticulum oxidoreductase 1 alpha)
- EIF4A2 (eukaryotic translation initiation factor 4A2)
- UBC (ubiquitin C)
- APP (amyloid beta precursor protein)
- RNF145 (ring finger protein 145)
- ITGB1 (integrin subunit beta 1)
- RPL7 (ribosomal protein L7)
- BNIP3L (BCL2 interacting protein 3 like)
- JMJD1C (jumonji domain containing 1C)
- ERRFI1 (ERBB receptor feedback inhibitor 1)
- DST (dystonin)
- ELF2 (E74 like ETS transcription factor 2)
- FAT1 (FAT atypical cadherin 1)
- TMF1 (TATA element modulatory factor 1)
- MXI1 (MAX interactor 1, dimerization protein)
- SERINC3 (serine incorporator 3)
- RALGAPA2 (Ral GTPase activating protein catalytic subunit alpha 2)
- RAD50 (RAD50 double strand break repair protein)
- ITPR2 (inositol 1,4,5-trisphosphate receptor type 2)
- CCDC68 (coiled-coil domain containing 68)
- EIF3A (eukaryotic translation initiation factor 3 subunit A)
- HUWE1 (HECT, UBA and WWE domain containing E3 ubiquitin protein ligase 1)
- NDRG1 (N-myc downstream regulated 1)
- AKAP9 (A-kinase anchoring protein 9)
- HNRNPU (heterogeneous nuclear ribonucleoprotein U)
- RPS6 (ribosomal protein S6)
- OGA (O-GlcNAcase)
- GOLGB1 (golgin B1)
- HSP90B1 (heat shock protein 90 beta family member 1)
- HSPA8 (heat shock protein family A (Hsp70) member 8)
- USP9X (ubiquitin specific peptidase 9 X-linked)
- PLK2 (polo like kinase 2)
- PICALM (phosphatidylinositol binding clathrin assembly protein)
- GCC2 (GRIP and coiled-coil domain containing 2)
- VPS13C (vacuolar protein sorting 13 homolog C)
- TOP2B (DNA topoisomerase II beta)
- ZFC3H1 (zinc finger C3H1-type containing)
- RO60 (Ro60, Y RNA binding protein)
- EIF4B (eukaryotic translation initiation factor 4B)
- DNAJC5 (DnaJ heat shock protein family (Hsp40) member C5)
- MYL6 (myosin light chain 6)
- NAMPT (nicotinamide phosphoribosyltransferase)
- CCNC (cyclin C)
- B2M (beta-2-microglobulin)
- SMAP1 (small ArfGAP 1)
- RPS6KA3 (ribosomal protein S6 kinase A3)
- EEF2 (eukaryotic translation elongation factor 2)
- KDM4C (lysine demethylase 4C)
- ANKRD12 (ankyrin repeat domain 12)
- B4GALT5 (beta-1,4-galactosyltransferase 5)
- MACROD2 (mono-ADP ribosylhydrolase 2)
- PPP3R1 (protein phosphatase 3 regulatory subunit B, alpha)
- ABL2 (ABL proto-oncogene 2, non-receptor tyrosine kinase)
- YTHDC1 (YTH N6-methyladenosine RNA binding protein C1)
- ZNF638 (zinc finger protein 638)
- PRRC2C (proline rich coiled-coil 2C)
- HADHA (hydroxyacyl-CoA dehydrogenase trifunctional multienzyme complex subunit alpha)
- KTN1 (kinectin 1)
- CSDE1 (cold shock domain containing E1)
- AMOTL2 (angiomotin like 2)
- FXR1 (FMR1 autosomal homolog 1)
- CNNM2 (cyclin and CBS domain divalent metal cation transport mediator 2)
- TNRC6B (trinucleotide repeat containing adaptor 6B)
- SON (SON DNA and RNA binding protein)
- SRRM1 (serine and arginine repetitive matrix 1)
- MYH9 (myosin heavy chain 9)
- PARP4 (poly(ADP-ribose) polymerase family member 4)
- ZBTB10 (zinc finger and BTB domain containing 10)
- NPM1 (nucleophosmin 1)
- DUSP6 (dual specificity phosphatase 6)

Decreased expression (100):
RBMS3, GAPDH, PDE4B, CPED1, B3GALT1, NBEA, SSBP2, DPYD, IMMP2L, FOXP1, RPL35A, INPP4B, NAV2, MTHFD1L, DLG1, GCNT1, TPT1, GLI2, SMC4, FHIT, CCND1, CACNB4, HSPB1, TTC28, PDE7B,
ALDH1A2, IGF2, EFNA5, ANKRD11, RPL34, SLC1A3, ENOX1, NUCKS1, DIAPH3, S100A4, NEBL, GSE1, INTS6, LCORL, DENND1A, IRX2, SOX6, HJURP, GNB1, NFIA, RPL32, CENPE, BABAM2, RFC3, ZNF609,
RPS23, RPS8, GNAS, FUS, GALNT10, TAS2R14, CAMKMT, SCLT1, BMP10, NFE2L2, TMEM65, NAB1, RPL26, SLC38A2, RPS11, TCF12, CENPF, PARD3, TIAM2, RPL19, MEIS2, SLC5A3, ANKRD17, PRSS23, HNRNPA2B1,
PKM, EBNA1BP2, RPS21, CRPPA, ARL6IP1, RYR2, HIBCH, RPS24, PLEKHB2, GBE1, CAMTA1, RAD18, COMMD10, KDM4B, GPATCH2L, PFN1, SEMA3A, DHFR, POTEF, MELTF, RCOR1, UNC13A, ATP5F1B, CMSS1, CNTNAP3B
